GSE159678 4 V 7 CHLOROQUINE HUMAN
Homo sapiens, Enrichr library RummaGEO DrugPerturbations 2025

Study: GSE159678
Set type: genes differentially expressed after treatment with a drug or compound
Resource: https://rummageo.com/

Up-regulated or higher (421):
DMAP1, HRH2, VSIG4, PLEKHG6, CALML4, SYNE3, PHOSPHO1, FCGR2A, GIT2, HDAC4, VILL, PTPRC, SPOCK1, DHFR, CSF3R, KCTD15, CHRNA2, FPR1, CEACAM4, MPPE1, AKNA, PLCL2, SCLT1, HHEX, TRAPPC9,
RNF125, CC2D2A, S100A8, STEAP4, CD300LB, PHF21A, PRKCA, CD300C, CEBPD, SIAE, PIP4K2A, ARHGAP30, DES, CD300H, SLITRK4, FRMD3, STING1, CUX1, CCND3, CSAD, DUSP6, CD300E, TCHP, AREG, NME8,
FRS3, S100A12, ST8SIA4, ASGR2, S100Z, RNASE6, RAB43, HCLS1, CD1D, DOCK8, WAS, AOAH, LILRA5, ZNF784, CDKN2C, RIN1, TRAF3IP3, HELZ, FAM53C, CNTRL, SIGLEC11, PEX11G, ANKRD44, GDPD5, AMPD2,
PLCB2, C19orf38, FGD2, TNNT1, PLSCR3, SIDT2, NACC2, JAML, DOCK2, ATP8B4, CLU, DIAPH1, FLII, ANKRD13D, SNAPC3, VCAN, ANKRD35, STX16, CLEC7A, SULT1A1, FRAT1, FBXL5, CCDC149, CATSPERD, TMEM38A,
FSTL3, RCSD1, MXD3, LYST, UTRN, TIRAP, PIKFYVE, PSTPIP1, ANP32A, RNF149, FLOT2, ENTPD1, MEGF9, PRR11, HMGB2, NDST2, CDC42, DENND1C, TMEM154, TMEM71, PHYKPL, ISL2, FBXW7, TLR2, MSRB1,
MAP3K1, TNFRSF10C, PLAGL2, SULT1A3, PGM1, MAML3, ESAM, PADI4, CEACAM21, CCR2, PPM1M, PXDN, DENND1A, FES, BAG4, CAMK2G, CPE, RGS2, TET2, RGS14, DLC1, MYCL, C1QA, IQCE, SEMA4B,
ADGRE1, HACD4, ASGR1, ARHGAP4, S100A9, MT1X, ANO8, LPGAT1, FRAT2, ZNF467, ARHGAP1, RAB27A, VNN2, PSRC1, RAB44, INPP4A, SSH2, CHST15, CX3CR1, TMT1A, PPDPF, SHROOM1, ICAM2, LMO2, DDIAS,
LTB4R, EIF4E3, WASF1, CEMIP2, CBFA2T3, KLF3, MNDA, USP15, R3HDM2, GPBAR1, CRISPLD2, SSX2B, SERPINB1, EMB, PDLIM2, ARHGEF6, GCA, CDKN2D, FGD3, VSIR, GSTK1, DEF6, TNFAIP8L2-SCNM1, SRGN, RIC1,
ADGRE5, CAPNS1, BIN2, LRRK2, CD33, ARHGAP26, CRYBB1, ARHGAP9, AKAP13, TM9SF4, MAPK14, NBEAL2, NDST1, DYSF, MEF2C, ADH1C, PEAK3, PYCARD, UNC5A, APAF1, UNC13D, CREB5, MPP7, STAB1, AGFG1,
ZNF652, PTK2, ULK2, F5, SERPINA1, NFE2, ARHGAP27, IL26, CSTA, DENND6B, CD36, MYO7A, HTR2A, TPM3, RETN, IQSEC1, IRAG2, ACAA1, SIPA1L1, ANKRD13A, BORCS8, AMT, VIL1, LILRA3, RAMP3,
MINDY1, SMIM33, SLC19A1, ADAP1, SLC24A4, MAST3, MS4A6A, GIMAP4, ADD1, APBB1IP, FCN1, GRK2, MTMR11, GMFG, ADGRA2, PLB1, AGTPBP1, ICAM3, NAAA, SLC26A8, DGKG, MPZL2, AGER, MYO7B, IRAG1,
MICAL2, CD300A, ITGAM, XK, SYNE1, MRTFA, MEFV, DTL, GUCY2C, ZNF185, ATP2B4, CIDEB, ZNF516, S100A4, NLRP12, TMEM131L, LIPK, BOD1L1, MTARC1, H2AJ, RASGRP4, CFP, KCTD3, OTULINL, F2RL1,
SLC46A2, PYGL, WDFY2, ANKRD34B, GIMAP6, E2F8, PROK2, LTB4R2, NLRP3, C5AR2, INPP5D, TACC3, GPR141, STN1, TUT7, RNASET2, NLRX1, SLC2A9, KLF13, CR1, POTEF, ACCSL, TRIOBP, FAM13A, H2AC20,
RXRA, NUDT16, RALGAPA2, RAB11FIP1, CLSTN1, GPR27, SUFU, TMEM170B, DENND3, GYS1, ADAMTS2, TK2, DOK2, H2AC6, AMPH, TMOD2, ATG16L2, TAF10, NLRP1, CRACR2A, NHERF2, NDUFB1, CAPZB, TAFA2, STK17B,
CMIP, STAT5B, PBX2, CARD16, XXYLT1, SH3TC2, MLXIP, ACP3, SSX2, CLTCL1, CLEC4D, MMP17, CXorf38, PRMT2IP, SUSD1, ATP11A, P2RY13, MIDN, GAPDH, IPCEF1, NCKAP1L, FGD4, PECR, OR52K1, CPPED1,
SLC12A9, SPECC1, ITSN1, DGAT2, DNAAF11, STIM1, CCDC159, TESC, POU2F2, HLX, IDUA, E2F1, C1orf162, SMARCD3, IMPA2, MYO15B, ABCA7, ASF1B, DHRS1, CORO1A, ADD3, CLCN4, C11orf21, RAP1GAP2, ABI3,
TXNIP, PPCDC, SPIDR, PIK3CG, HOOK3, MROH6, AIFM3, ACRBP, CDA, CAPN3, RIN3, KCNH7, XKR8, CCDC69, MYH9, PRKCB, SLCO1B1, VSTM1, ZSWIM6, ACOT8, KLF2

Down-regulated or lower (630):
A2M, A4GALT, ABCB1, ABCC1, ABCG2, ABHD12, ABL2, ACE, ACHE, ACP5, ACVR2B, ADA, ADAM12, ADAM28, ADRA2B, ADTRP, AFDN, AHRR, AIFM2, AK4, AKR1B1, AKT1S1, AKT3, ALCAM, ALDH1A2,
ALPK2, AMDHD2, ANKRD10, ANKRD29, ANKRD66, ANXA5, ARAP2, ARFGAP3, ARHGAP10, ARHGAP22, ARID5A, ARL15, ARMC9, ARNT2, ARPP21, ARVCF, ASCL5, ATF3, ATP13A3, ATP1B1, ATP1B3, ATP2C1, ATP6V0A2, ATP6V1H, AVPI1,
B4GALNT1, BANP, BCAR3, BCAT1, BHLHE40, BIRC3, BLTP3A, BMAL2, BTBD19, BTG3, C1orf159, C3, CABLES1, CALU, CAMK1G, CAMSAP1, CASTOR1, CBLN3, CCDC93, CCL18, CCL2, CCL22, CCL24, CCL3, CCL3L1,
CCL4, CCL7, CCM2, CCM2L, CCND1, CCR7, CCRL2, CCSER2, CCT8L2, CD109, CD209, CD22, CD276, CD58, CD83, CDCA4, CDCP1, CDK14, CDK2, CDK5RAP2, CELF6, CELSR1, CEP135, CEP170, CEP70,
CEP95, CFAP36, CFAP65, CHEK2, CHST2, CHST7, CKB, CLDN12, CLDN14, CLDN2, CLN8, CNOT12, COL22A1, COL2A1, COL6A1, COL6A2, COLGALT2, COQ10A, COXFA4L3, CREM, CRISPLD1, CRLF2, CRY1, CSF1, CSTB,
CTNS, CTSB, CTSL, CTTNBP2NL, CUL4A, CXCL13, CXCL2, CXCL8, CXXC1, CXXC5, CYGB, CYP27A1, CYP27B1, DAB2, DAGLA, DBF4, DCBLD2, DDHD1, DDHD2, DDIT3, DENND4C, DGKH, DHCR24, DLGAP2, DLL1,
DLX5, DNAH17, DNAI3, DNAJB5, DNAJC5B, DNAJC6, DNER, DNTTIP2, DOCK3, DOCK4, DOK7, DRGX, DUSP10, DUSP4, DYNLT3, DYRK2, DYRK3, E2F6, EAF1, EBF4, EBI3, EGR2, EHF, ELMOD3, ELOC,
EMILIN1, EML4, EMP1, ENOSF1, ENTHD1, EOGT, EOMES, EPB41L1, EPB41L2, ERVK3-1, ESF1, FABP4, FAIM, FAM167B, FAM171A2, FDX1, FIGNL1, FJX1, FLNC, FLRT2, FMNL3, FNIP1, FNIP2, FOXD4L6, FPR3,
FRMD6, FSCN1, FZD7, G0S2, GABARAPL1, GARS1, GAS2L3, GCLC, GDF15, GGA1, GJA3, GJB2, GJB6, GK, GKN1, GLI3, GM2A, GMNN, GNA12, GORAB, GPHN, GPNMB, GPR137B, GPR153, GPR156,
GPR157, GPR161, GPR183, GPR68, GRTP1, GSDME, GTF2IRD1, HBB, HBEGF, HCN3, HECTD2, HEXA, HEY1, HIVEP1, HMGCS1, HMGXB3, HPS4, HS3ST2, HSD11B1, HSD17B14, HSD3B2, HSD3B7, HSF2BP, HSPA9, HTRA4,
IARS1, ICAM1, ICOSLG, IDI1, IDO1, IER3, IFITM10, IGFN1, IGSF3, IL1R1, IL36G, IL36R, IL3RA, INPP5F, INSIG1, INSM1, IRAK2, ITGA6, ITGB8, JAKMIP2, JOSD1, JUN, KCNC4, KCNE5, KCNN4,
KCP, KCTD16, KCTD7, KDM2B, KIFC3, KLF6, KLHL24, KLHL6, KRT79, KY, KYNU, LACC1, LACTB2, LAD1, LAMP1, LAMP3, LARP1B, LGALS3, LGMN, LIF, LIMCH1, LMBR1, LONP1, LONRF3, LPIN1,
LPXN, LRCH1, LRP12, LRRC9, LY75-CD302, LY9, LYSET, MAFF, MAG, MAMLD1, MAP3K14, MAP4K3, MAPK6, MATK, MCOLN3, MCRIP2, METTL1, MFHAS1, MFSD11, MFSD12, MGLL, MITF, MLLT6, MMAB, MMEL1,
MMP14, MMP19, MMP9, MN1, MNMIP1, MPZ, MRAS, MRC1, MRC2, MREG, MRNIP, MRPS6, MTFR1, MTMR2, MTMR9, MTUS2, MVK, MYBPH, MYL12BP2, MYLK4, MYO1E, NAA25, NAB2, NAF1, NAT8,
NAV2, NCR3LG1, NCS1, NDP, NEDD4L, NEMP1, NEU4, NFE2L2, NFKB2, NFKBIA, NFKBIE, NMT2, NPC1, NPR1, NR3C2, NR4A3, NRIP3, NRP1, NRP2, NSMAF, NTAN1, NWD2, OCSTAMP, OPTN, OR5B21,
OR6V1, OR8G5, P2RX7, PAPLN, PARP6, PCDHGB4, PCID2, PDE4DIP, PDXDC1, PDXK, PER3, PHACTR1, PHC1, PHF1, PHLDA1, PHLDA3, PHLDB1, PHLPP2, PI4K2A, PID1, PIR, PLA2G7, PLAU, PLAUR, PLEK2,
PLEKHM2, PLIN2, PLK3, PLPP3, PLXNA1, PLXNA3, PMEPA1, PMFBP1, PMPCB, PNLIPRP3, PNMA1, POMT2, PPARD, PPIF, PPP1R15A, PPP1R15B, PPP1R37, PPP3R2, PRKAG3, PRKCH, PRKCSH, PROCR, PRPF40B, PRSS33, PRXL2B,
PSME4, PTPDC1, PTTG1IP2, PXDC1, PXMP2, R3HCC1L, RAB13, RAB7B, RABGGTB, RALA, RALGDS, RAMP1, RAPGEF1, RASAL2, RASGEF1B, RASGRF1, RASGRP3, RBM19, RDX, RELB, RFTN1, RGS12, RHCG, RHOBTB3, RIMKLB,
RIPK2, RNF121, RNFT1, RPS6KA2, RRAD, SBDS, SCIN, SDC2, SDC4, SEC22C, SEH1L, SEMA6B, SERPINE1, SETDB2, SFMBT1, SGK1, SGPP2, SH2D1B, SH3BP5, SH3PXD2B, SHB, SHISAL1, SHOX2, SKIL, SLAMF8,
SLC11A2, SLC12A8, SLC16A10, SLC17A5, SLC1A3, SLC23A1, SLC25A13, SLC25A27, SLC25A33, SLC25A37, SLC26A11, SLC29A2, SLC29A3, SLC30A4, SLC35B2, SLC38A6, SLC39A12, SLC39A13, SLC3A2, SLC41A2, SLC43A3, SLC66A1, SLC6A8, SLC7A1, SLC7A11,
SLC7A8, SLC8B1, SLC9A7, SLC9C1, SLCO2B1, SLCO5A1, SLTM, SMAD7, SMARCA1, SMG6, SMG9, SNX8, SNX9, SOAT1, SOAT2, SOCS2, SOD2, SORBS3, SOX13, SPAG9, SPATC1, SPHK1, SPINK1, SPMIP1, SPRED1,
SPRED2, SQLE, SQSTM1, SRC, SRSF12, ST3GAL1, ST3GAL6, STAC, STAG3, STARD9, STX18, STX4, STXBP1, SYNPO, TAS1R2, TAS2R39, TBC1D13, TBC1D17, TBC1D2, TBC1D7, TCEAL9, TCHH, TDO2, TDRD15, TDRD6,
TEX30, TFRC, TGIF1, TJP1, TLE1, TM4SF19, TMEM138, TMEM163, TMEM38B, TMEM53, TNFAIP3, TNFRSF11A, TNFRSF14, TNFSF15, TNFSF9, TNIK, TNIP3, TNNT2, TP53BP1, TP53BP2, TP53INP2, TPBGL, TRAF1, TRAF3, TRAF5,
TREH, TRIM33, TRIO, TRIP10, TRMT5, TRPM7, TTLL4, TUBGCP5, TULP3, TVP23A, TXN2, TXNRD1, UBD, UBTD2, URGCP, USP12, USP36, USP49, UST, UTP15, UTP25, VAC14, VEGFB, VEGFD, VPS37C,
VTN, VWCE, WBP4, WDR19, WDR35, WHRN, WNT5A, XIAP, ZBTB1, ZBTB10, ZBTB46, ZC3H12A, ZC3H12C, ZCCHC14, ZFP28, ZFYVE16, ZFYVE28, ZMIZ2, ZNF112, ZNF136, ZNF260, ZNF267, ZNF286A, ZNF354B, ZNF469,
ZNF521, ZNF568, ZNF584, ZP2, ZSWIM4
